Organism: Homo sapiens
Source: BioGRID ORCS
Library: CRISPRn phosphatase domain library (Vakoc, 2022) (CRISPRn, knockout, Cas9)
Format: Pool, negative selection
Genes scored: 217
Analysis: Log2 Fold Change (L2FC)
Hit criterion: Score.1 (Log2FC) < -1.25
Study: Polyanskaya SA (2022), PMID 35021089

Hits (10):
- PTPN11 (protein tyrosine phosphatase non-receptor type 11): Log2FC -2.82
- PPP2CA (protein phosphatase 2 catalytic subunit alpha): Log2FC -2.68
- PPP4C (protein phosphatase 4 catalytic subunit): Log2FC -2.44
- SSU72 (SSU72 homolog, RNA polymerase II CTD phosphatase): Log2FC -2.34
- TIMM50 (translocase of inner mitochondrial membrane 50): Log2FC -2.24
- SACM1L (SAC1 like phosphatidylinositide phosphatase): Log2FC -2.2
- RNGTT (RNA guanylyltransferase and 5'-phosphatase): Log2FC -2.08
- PMM2 (phosphomannomutase 2): Log2FC -1.89
- PPP1CB (protein phosphatase 1 catalytic subunit beta): Log2FC -1.56
- PTPN23 (protein tyrosine phosphatase non-receptor type 23): Log2FC -1.5

Screen: Cell-essential genes in Kasumi-1
Cells: Kasumi-1 (Acute Myeloid Leukemia Cell Line)
Setup: Timecourse, 10 Doublings
Phenotype: cell proliferation
